Organism: Homo sapiens
Source: Enrichr library Disease Perturbations from GEO
Set type: genes differentially expressed in disease samples or models against controls
Resource: http://www.ncbi.nlm.nih.gov/geo/

Up-regulated or higher (255):
FGR HBG2 CD19 MTCH1 CCNDBP1 H2BC12L DENND2D S100A8 IGHG2 CLIC3 PSTPIP1 OXA1L NSUN5P1 DEFA3 ADGRE1 CDKN1C RPL11 WASH3P PLAAT4 LILRA3 RPS24 NPC2 CD247 LDLRAP1 CXCL1
IL2RB RPS4X UBA7 ADGRG1 CXCL8 SCO2 RPL26 PILRB DYSF IDO1 NXF1 XCL2 PRF1 RPL34 ARPC2 CYAT1 FGD2 ARHGAP45 TCIRG1 HLA-G LILRB3 EEF1A1 BASP1 BCL2A1 IGSF6
FFAR2 APMAP RPL3 FOLR3 EEF1A1P9 SEC11A KCNJ15 EIF3G ACSL1 TOMM7 PGGHG SYNGR2 CFD ZFP36 SYTL1 RPS25 NARF RGS2 SIPA1 H2AC19 EIF3K CST7 NFE2 IL1B SLC27A3
IFI27 CHKB GSTO1 DGKD PGS1 PRELID1 CD55 GMPR2 CDK5RAP3 C16orf54 REX1BD SH2D1B TMC8 RPS8 HBB IGLL3P TMSB4X ATF4 HBA1 CD160 AIF1 TYMP BTG2 JCHAIN PTGS2
RETREG3 CD300A NACA MAN2B1 ARL6IP4 RPL19 PARK7 ZDHHC7 HSPA1A PYGL FCER1G GYPC ALOX5AP FLOT1 SLC7A7 CEBPA SUN2 ID2B CX3CR1 VPS28 GNLY BCL6 GPR65 NLRC5 CLC
LPAR2 EVL FGD3 CYBC1 ICAM2 SNRNP70 SLC25A20 PTMA OAS1 B2M UBE2L6 RPS20 NFIL3 CD63 GAA CD48 HAUS4 DENND4B NSUN5 EIF3D MAFB IER2 CCDC88B WARS1 NOSIP
S100A12 RGL2 AKR1C3 ABHD17A RAB24 DDIT4 FXYD5 ARPC1B BTN3A2 MVP DUSP1 TPT1 MICAL1 LILRA6 PLAC8 RPS6 SPON2 C1orf162 CARS2 HLA-DRA SERPINA1 EGR1 CCR7 LILRB2 PTMAP5
MT-ATP6 RPL27 HCK LASP1 FCMR MT-ND2 RPL30 SAT1 BIN2 HLA-J RPS13 GZMB ACADVL GSDMD ATP5F1B MS4A7 ADM G0S2 MT2A HK3 MYL6 PFDN5 CCL4 SPSB3 LYZ
MYL12B WASH2P IGKV4-1 RPL6 CDA UPP1 MAD1L1 MT-ND4 TUBA4A NKG7 EEF1G CHCHD2 RPL8 MT-CO2 VNN2 FOS AOAH EIF3H CAT KLRF1 DHRS13 RPL4 PF4 FGFBP2 NQO2
LRCH4 EIF1 VAMP8 JUNB TBC1D10C SIGIRR PSMB8 PPBP GIMAP7 MT-CO1 ARPC3 PSME1 PSME2 IGKV1-5 TBX21 METRNL RPS4Y1 RPL32 CEBPB MCEMP1 MIR1244-3 CHST2 RPS5 ARHGAP9 PSMB10
HLA-B CCL3 CD14 MGAM HSPA8

Down-regulated or lower (345):
ACTB ACTG1 ACTN4 ADA2 ADAR ADD3 AIDA ALDOA ANKRD13A ANP32A AP3S1 ARHGAP25 ARHGDIB ARL6IP1 ASAP1 ATG2A ATP6V0D1 ATP6V1A ATP6V1B2 BANF1 BCL11B BLOC1S2 BLOC1S5 BSG CALM2
CAP1 CAPN2 CAPNS1 CARD8-AS1 CCL5 CCR2 CCR5 CD177 CD2 CD37 CD52 CD74 CD8A CD93 CD99 CDC42SE2 CDKN1B CFL1 CHIC2 CHST15 CIAO2B CLIC1 CMPK2 CMTM2 CMTM6
CNN2 CNOT7 CORO1A CORO1C COTL1 COX5B COX6B1 COX8A CPNE3 CPPED1 CPVL CRLF3 CRYBG1 CSF3R CSK CST3 CSTA CSTB CXCR1 CXCR2 CYBA CYP4F3 DAZAP2 DCAF6 DEK
DENND5A DOCK11 DPYSL2 EEF2 EFHD2 EFR3A EMB EMP3 ERH FAM217B FAM8A1 FAU FCGR3A FCGR3B FCN1 FKBP5 FLNA FPR1 FTL GABARAP GAPDH GIMAP4 GMFG GNA13 GNAI2
GPR171 GPSM3 GPX1 GRN GZMH GZMK H2AC6 H2AZ1 H3-3B H3P6 HCAR3 HCLS1 HERC5 HEXB HIF1A HIGD2A HLA-DQA1 HLA-DRB1 HLA-DRB3 HLA-E HMGB1 HMGB2 HMGN2 HNRNPK HSD17B11
IFIT1 IFIT2 IFIT3 IFIT5 IFITM1 IFITM2 IFITM3 IFNGR1 IGF2R IL18RAP IL2RG IL32 IL7R ISCU ISG20 JARID2 JTB KANSL1-AS1 KCNJ2 KRT23 LAMP2 LAMTOR4 LAP3 LAPTM4A LAPTM5
LBH LBR LCP1 LGALS1 LGALS2 LITAF LOC100506979 LOC100510495 LOC727820 LRRK2 LSP1 LTA4H LY75 LYN LYSMD2 MARCKSL1 MED25 MID1IP1 MIR4435-2HG MKNK2 MNDA MORF4L1 MPEG1 MRFAP1 MSRB1
MT-ND3 MX1 MXI1 MYADM MYCBP2 MYO1F NARS1 NBPF11 NBPF15 NCF1 NCF1C NCF2 NCOA4 NDUFA1 NDUFA12 NDUFA3 NDUFS5 NEAT1 NEK7 NIBAN1 NINJ1 NMI NOP10 NPIPB5 NPTN
NR3C1 OAZ1 OAZ2 OPHN1 OSBPL8 OST4 P2RY13 P2RY8 PABPC1 PAN3 PCNA PECAM1 PFN1 PGAM1 PI3 PLP2 PPIA PPP1CC PPP1R18 PPP4C PPT1 PSAP PSMB9 PSMG2 PTAFR
PTTG1 PTTG1IP R3HDM4 RAB10 RAB11FIP1 RAB31 RAB8A RABAC1 RALBP1 RASSF2 RELL1 RESF1 RFLNB RHOG RICTOR RNASEK RNF13 RNF149 RNF19B RNF24 RPL13 RPL13A RPL13AP6 RPL18 RPL18AP3
RPL23A RPL28 RPL29 RPL36 RPL41 RPLP0 RPLP0P6 RPLP1 RPS11 RPS15 RPS18 RPS19 RPS2 RPS21 RPS26 RPS29 RRM2 RYBP S100A10 S100A11 S100A4 S100A6 S100A9 S100P SDCBP
SEC14L1 SEC24B SEC61G SELPLG SET SGK1 SH3BGRL3 SH3KBP1 SHISA5 SHKBP1 SHLD2 SHOC2 SLBP SMAP2 SMG1 SMNDC1 SNHG6 SNRPB SNRPG SORL1 SPCS1 STAT1 STAU1 TAGLN2 TALDO1
TARP TBCA TCL1A TDP2 THAP12 TIMP1 TIMP2 TLR2 TM9SF2 TMA7 TMBIM4 TMBIM6 TMEM123 TMEM164 TMEM167B TMEM176A TMEM176B TMEM230 TMEM258 TMEM50A TMEM71 TMSB10 TNFAIP8 TNFRSF1A TNFSF13B
TRAC TRAJ17 TRANK1 TRAPPC1 TRMT112 TUBA1A TXNIP TYROBP UBC UBQLN2 UCP2 VCAN VPS4B VSIR XPO6 YPEL5 YWHAB YWHAG YWHAQ ZMPSTE24

Gene set: Autism DOID-0060041 human GSE25507 sample 464
Study: GSE25507
